Organism: Homo sapiens
Source: Harmonizome dataset CM4AI KOLF21J CRISPRi Gene Perturbation Atlas
Set type: gene perturbation
Association: gene-gene perturbation associations by differential expression of gene A following perturbation of gene B
Measurement: gene expression by RNA-seq

Increased expression (230):
COL20A1, PLCH2, FABP4, TNFSF10, MFAP4, LCN12, GLIS1, MEIKIN, ADAT3, LGR6, PAX3, GFOD2, PCDHGB3, PDE6A, TRPS1, CHRND, SACK1A, OR52H1, DUXA, HEATR9, MGAM2, TMEM151A, COL15A1, WNT8A, TREML1,
ZNF804B, SLC10A6, ZNF563, HRG, OR5A2, RASGRF1, FXYD3, CD34, ABRA, GAD1, GAD2, OIT3, TMCO5A, BMP3, PTGS2, MYO1G, CPLX4, CPLX1, GYS2, UCP3, TPPP, DBH, TMEM276-ZFTRAF1, C1QTNF9B, SRPK3,
GC, XKR3, C1QA, GATA1, CNTN6, ACE2, ZNF683, MYZAP, SLC2A5, FMOD, TEX50, TBC1D3I, RAMACL, SMIM35, SMIM31, MUCL3, DERPC, EIF2S3B, HBG2, COX8C, LGSN, GDF7, PANX3, GGT5, PCDHA7,
ACTL10, NKX3-2, P2RY6, P2RY2, TAS2R9, LOX, EDAR, CCR6, BHLHA9, OR2D3, PTH, BLNK, PGLYRP2, S100B, ARMS2, PRR18, PCBP3, MYH15, SIX3, CEACAM20, LRRC46, KRT222, HMGCS2, GLT1D1, KCNF1,
SLC6A13, C16orf78, PAGE4, TRIM55, CLRN1, RESP18, EREG, ERICH3, CD248, EDN2, RGSL1, CEBPE, TNR, BTNL3, FAM209B, WNT7B, VWA3B, EPHA6, HTR1B, BCL2L15, POU4F1, LMX1A, CNGB1, EOMES, STRC,
CD200R1, SLC4A1, COL17A1, UBE2L6, P2RX3, TEX12, CHRNA6, TBX1, ABCB1, GOLGA8T, GOLGA8N, GCM1, CLEC7A, POU3F2, PMP2, PADI4, SLC7A4, AMER2, MYADML2, TGM6, PRSS50, SNTN, C17orf107, AHSG, ECM1,
TMIGD3, CARD9, TRAF3IP3, CALML6, NUTM2D, NPPA, RORC, EXTL2, TTC23L, MPHOSPH6, ZNF44, PEBP4, PXDC1, GLB1L, ANGPTL7, PHYHIPL, KRT19, AHI1, TMEM68, GLUL, SLC35H1, MAOA, LIN28A, UBQLN1, GNMT,
THUMPD3, GRM2, VPS26C, COMMD5, BRD1, CIC, TBC1D12, AKIRIN2, TUBGCP5, IFT122, DDX18, SCARB1, SPAAR, RNASEH1, LRRFIP1, DHX32, ATG4A, SLC35D1, ADARB1, SLC39A1, EPM2A, CREB3, SCRN1, HECW1, PPIG,
FBXL2, MRPL42, SLC35A2, PYCR1, GCK, METTL25B, EIF3A, ZNF7, TBL1X, NPIPB13, TSPAN7, ZNF397, CRIPTO, IQCK, NOP2, SMN1, HNRNPAB, WIZ, SLC19A3, TMEM54, CTIF, KLK1, OLA1, KLF16, ANAPC5,
NUP42, PATL1, HDAC2, TTC33, ELF2

Decreased expression (114):
- ITGAL (integrin subunit alpha L)
- EYA2 (EYA transcriptional coactivator and phosphatase 2)
- BEAN1 (brain expressed associated with NEDD4 1)
- WNT5A (Wnt family member 5A)
- HCLS1 (hematopoietic cell-specific Lyn substrate 1)
- PRIMA1 (proline rich membrane anchor 1)
- HEATR5B (HEAT repeat containing 5B)
- ADPRH (ADP-ribosylarginine hydrolase)
- SPDYE17 (speedy/RINGO cell cycle regulator family member E17)
- STAU2 (staufen double-stranded RNA binding protein 2)
- MTMR10 (myotubularin related protein 10)
- CIART (circadian associated repressor of transcription)
- RAB27B (RAB27B, member RAS oncogene family)
- ZNF217 (zinc finger protein 217)
- ROM1 (retinal outer segment membrane protein 1)
- AIFM3 (AIF family member 3)
- CRB1 (crumbs cell polarity complex component 1)
- CLEC14A (C-type lectin domain containing 14A)
- SGPP2 (sphingosine-1-phosphate phosphatase 2)
- MBLAC1 (metallo-beta-lactamase domain containing 1)
- SERPIND1 (serpin family D member 1)
- FGF23 (fibroblast growth factor 23)
- APOL6 (apolipoprotein L6)
- SLC15A5 (solute carrier family 15 member 5)
- CDH5 (cadherin 5)
- TRIM17 (tripartite motif containing 17)
- MSANTD1 (Myb/SANT DNA binding domain containing 1)
- HCRTR1 (hypocretin receptor 1)
- USP50 (ubiquitin specific peptidase 50)
- LRRIQ4 (leucine rich repeats and IQ motif containing 4)
- FAM81B (family with sequence similarity 81 member B)
- ACE (angiotensin I converting enzyme)
- MAMDC4 (MAM domain containing 4)
- ESPNL (espin like)
- ALOXE3 (arachidonate epidermal lipoxygenase 3)
- F5 (coagulation factor V)
- SPHKAP (SPHK1 interactor, AKAP domain containing)
- OPRM1 (opioid receptor mu 1)
- KASH5 (KASH domain containing 5)
- EFCC1 (EF-hand and coiled-coil domain containing 1)
- CLSTN1 (calsyntenin 1)
- POPDC2 (popeye domain cAMP effector 2)
- C1orf105 (chromosome 1 open reading frame 105)
- FAM43B (family with sequence similarity 43 member B)
- SANBR (SANT and BTB domain regulator of CSR)
- EEF1D (eukaryotic translation elongation factor 1 delta)
- NYAP1 (neuronal tyrosine phosphorylated phosphoinositide-3-kinase adaptor 1)
- TNFSF13 (TNF superfamily member 13)
- TNPO3 (transportin 3)
- TMEM106B (transmembrane protein 106B)
- ANXA9 (annexin A9)
- NINJ1 (ninjurin 1)
- GPR87 (G protein-coupled receptor 87)
- ESPL1 (extra spindle pole bodies like 1, separase)
- NDUFB3 (NADH:ubiquinone oxidoreductase subunit B3)
- SEMA6D (semaphorin 6D)
- TBC1D19 (TBC1 domain family member 19)
- ADCY3 (adenylate cyclase 3)
- CACNA1F (calcium voltage-gated channel subunit alpha1 F)
- SLC5A4 (solute carrier family 5 member 4)
- HTR2C (5-hydroxytryptamine receptor 2C)
- DEMA1 (DPM1 ER membrane anchor 1)
- TMEM256 (transmembrane protein 256)
- PSMC3 (proteasome 26S subunit, ATPase 3)
- BNC2 (basonuclin zinc finger protein 2)
- GPC5 (glypican 5)
- ZNF660 (zinc finger protein 660)
- FUT8 (fucosyltransferase 8)
- PRPF31 (pre-mRNA processing factor 31)
- RFPL2 (ret finger protein like 2)
- DXO (decapping exoribonuclease)
- REEP2 (receptor accessory protein 2)
- RIOK1 (RIO kinase 1)
- NFATC2IP (nuclear factor of activated T cells 2 interacting protein)
- CENPW (centromere protein W)
- CACNA1I (calcium voltage-gated channel subunit alpha1 I)
- ZNF233 (zinc finger protein 233)
- ZNF347 (zinc finger protein 347)
- SYCP2L (synaptonemal complex protein 2 like)
- FBLN1 (fibulin 1)
- MLIP (muscular LMNA interacting protein)
- SLC60A1 (solute carrier family 60 member 1)
- ADAMTS18 (ADAM metallopeptidase with thrombospondin type 1 motif 18)
- KCTD11 (potassium channel tetramerization domain containing 11)
- BCL3 (BCL3 transcription coactivator)
- PIP4K2C (phosphatidylinositol-5-phosphate 4-kinase type 2 gamma)
- DCBLD1 (discoidin, CUB and LCCL domain containing 1)
- NEIL3 (nei like DNA glycosylase 3)
- PDCD10 (programmed cell death 10)
- CCNF (cyclin F)
- NEXMIF (neurite extension and migration factor)
- BRD2 (bromodomain containing 2)
- ZNF280D (zinc finger protein 280D)
- LRRC1 (leucine rich repeat containing 1)
- PSMA2 (proteasome 20S subunit alpha 2)
- GABRB3 (gamma-aminobutyric acid type A receptor subunit beta3)
- PYY (peptide YY)
- SLC4A3 (solute carrier family 4 member 3)
- MINAR1 (membrane integral NOTCH2 associated receptor 1)
- LRRTM3 (leucine rich repeat transmembrane neuronal 3)
- MEA1 (male-enhanced antigen 1)
- CDK10 (cyclin dependent kinase 10)
- CERS5 (ceramide synthase 5)
- RAE1 (ribonucleic acid export 1)
- HIRIP3 (HIRA interacting protein 3)
- THADA (THADA armadillo repeat containing)
- SEMA4C (semaphorin 4C)
- SLC27A6 (solute carrier family 27 member 6)
- PPP3CB (protein phosphatase 3 catalytic subunit beta)
- NID1 (nidogen 1)
- SLC35A1 (solute carrier family 35 member A1)
- BUD13 (BUD13 spliceosome associated protein)
- CA4 (carbonic anhydrase 4)
- LMO4 (LIM domain only 4)

Gene list: DLST
dihydrolipoamide S-succinyltransferase (E2 component of 2-oxo-glutarate complex). This gene encodes a mitochondrial protein that belongs to the 2-oxoacid dehydrogenase family. This protein is one of the three components (the E2 component) of the 2-oxoglutarate dehydrogenase complex that catalyzes the overall conversion of 2-oxoglutarate to succinyl-CoA and CO(2). Alternatively spliced transcript variants have been found for this gene. [provided by RefSeq, Oct 2011] (NCBI Entrez Gene Database, 1743)
